# CPC006 HEC108 6H-pp-110-22.2

Organism: Homo sapiens
Source: Enrichr library LINCS L1000 Chem Pert
Set type: genes differentially expressed after treatment with a drug or compound
Resource: https://clue.io/

Up-regulated or higher (36):
ABHD5 ACTL7A ADIPOR2 ADRA1A AP3S2 ATP6V0E1 BCAM CDKN2D CKB CLCNKB CLTB COCH COX7A2 COX7B DNAJC15 DUSP22 ELOVL6 EYA2 FDFT1 HLA-DRA IGFBP6 ITCH KIF5B LOX NAV2
NPHP4 NRP2 PPID PRG4 PRSS23 RAC2 RBCK1 TFDP1 UBR7 WDR26 ZFAND5

Down-regulated or lower (40):
- ABCC5 (ATP binding cassette subfamily C member 5)
- ACTG1 (actin gamma 1)
- ANKRA2 (ankyrin repeat family A member 2)
- ARHGEF3 (Rho guanine nucleotide exchange factor 3)
- ARL6IP1 (ARL6 interacting reticulophagy regulator 1)
- ASIC2 (acid sensing ion channel subunit 2)
- ATP2B1 (ATPase plasma membrane Ca2+ transporting 1)
- BSPRY (B-box and SPRY domain containing)
- BZW1 (basic leucine zipper and W2 domains 1)
- C11orf71 (chromosome 11 open reading frame 71)
- CCL13 (C-C motif chemokine ligand 13)
- CDC40 (cell division cycle 40)
- CDC42EP4 (CDC42 effector protein 4)
- CERS4 (ceramide synthase 4)
- CHI3L1 (chitinase 3 like 1)
- CSNK1G1 (casein kinase 1 gamma 1)
- CTBP2 (C-terminal binding protein 2)
- DBH (dopamine beta-hydroxylase)
- DNTTIP2 (deoxynucleotidyltransferase terminal interacting protein 2)
- DPT (dermatopontin)
- EIF4E2 (eukaryotic translation initiation factor 4E family member 2)
- EPS8 (EGFR pathway substrate 8, signaling adaptor)
- FKBP4 (FKBP prolyl isomerase 4)
- NPEPL1 (aminopeptidase like 1)
- NQO2 (N-ribosyldihydronicotinamide:quinone dehydrogenase 2)
- PAIP1 (poly(A) binding protein interacting protein 1)
- PKLR (pyruvate kinase L/R)
- PRCP (prolylcarboxypeptidase)
- PRPF18 (pre-mRNA processing factor 18)
- PTK2B (protein tyrosine kinase 2 beta)
- PTPN21 (protein tyrosine phosphatase non-receptor type 21)
- REEP4 (receptor accessory protein 4)
- RPA1 (replication protein A1)
- RREB1 (ras responsive element binding protein 1)
- SH3BP5 (SH3 domain binding protein 5)
- SOX11 (SRY-box transcription factor 11)
- ST6GAL1 (ST6 beta-galactoside alpha-2,6-sialyltransferase 1)
- WNT7A (Wnt family member 7A)
- WSB2 (WD repeat and SOCS box containing 2)
- ZNF586 (zinc finger protein 586)
